Gene set: BRD-K64902833
Species: Homo sapiens
Database: Harmonizome dataset LINCS L1000 CMAP Chemical Perturbation Consensus Signatures
Set type: small molecule perturbation
Association: gene-small molecule associations by differential expression of gene following small molecule perturbation
Measurement: gene expression by L1000 assay

Increased expression (226):
CGB3, KCNMB4, AJAP1, ENTREP2, PCDH8, BRCA2, RGS19, PPY, RHOBTB2, AGPAT5, CCDC51, MRPL46, CLDN6, MOB3B, CTSE, SCO2, TRPV5, UQCR10, SLC66A2, CDH12, KCNK12, CDH4, UGT2A3, BORA, RABEPK,
RAD51, PMFBP1, SULT4A1, SPR, TEX14, MAPK11, FGF13, C1QTNF3, PRDM11, ARSF, H4C1, MYOG, CAPN9, GALR3, CNTN6, SULT1E1, ANTKMT, NKAPD1, VWA7, H2BC13, NELL1, INTS13, CAPN6, GIPC2, BOK,
MZB1, SCAI, HELLS, TNFRSF17, REXO2, LILRA2, CIAPIN1, RNF185, ALK, AFF2, SLC25A6, OR6A2, PGF, XPO4, FUT8, OR2J3, SLC22A2, FKBP11, POLG2, MTRF1, RCBTB2, CDC42EP1, PTGDR2, ZBTB25, NUDT9,
TIGAR, OIP5, SLC17A1, SEC61B, KRT2, PRR34, ZNF8, UQCR11, TUBBP5, AGRN, ERG, ALDH1B1, MC4R, SATB2, REG1A, ZNF189, PILRA, WASHC3, OR7C2, PDE4D, MYRIP, KIAA1549L, FCGR3B, VENTX, CALML4,
KLK1, SLC6A14, LAD1, BMP2K, MRPS11, CRYAA, PRIM1, KL, SNHG20, CD101, CADM1, SULT1B1, DFFA, ARSA, CYP19A1, LILRA1, NHERF4, UCN, RNF44, PPCDC, SLC22A11, RPL13P5, ABCB1, MRPL57, ZNF271P,
CEP57, ATOH1, MOS, TIMM44, CTNND2, PGM5, ISG15, GRM2, NECAB2, FAM76A, P2RY4, GATA6, PTPRD, SHMT1, NOL8, TAS2R1, NPHS2, TIAM2, NEUROD6, KCMF1, TNFRSF21, SLC28A2, BRME1, NRL, KXD1,
BMAL2, H3C1, RFC3, HOXA3, POP7, LST1, CHRNA6, CCKBR, TIMM13, RPS28, PPY2P, ZBED4, USP3, B3GALT1, PAH, SIX6, INHA, FCN1, FXN, PLXNC1, NHLH1, TCF15, GKN1, UQCRH, TRPM3,
PARP6, LMO2, FABP2, CAPN11, IL17RA, CYTH4, MCTP1, FSD1, CRHBP, KLHL4, IGFALS, ALKBH1, BRCA1, IL18BP, H1-0, HAO2, SLC22A13, R3HCC1L, ZMAT4, GID4, GRPEL1, FZD4, ADGRE2, ZNF770, LINC01260,
GRIK1, PSPC1, ZFAND3, NPHS1, ANGPT4, CDKN2A, BRD7P3, OAS3, APBB3, ZNF444, XRCC4, HYOU1, KBTBD11, IFI27, GPR176, S100A10, TP53TG1, LSP1, POLR3G, CHST8, SLC6A12, MMP28, IL1R2, CRLF2, PGC,
EXO1

Decreased expression (174):
HCP5, MAP3K5, LEPR, HS3ST1, AQP5, TPD52L1, CNKSR1, PSMB4, PPP1CA, MYOM1, NFIX, ZNF862, PSMB1, PCOLCE, AHCYL1, BACE1, DDX52, ARNT, GPD2, GBP2, COL4A3, LIMA1, CFH, BCKDHA, GRAMD2B,
CDC5L, MYO6, SNX13, IFT70A, PIAS3, MPZL1, SSRP1, NTRK2, VEGFC, LMF1, LAPTM4B, ATP13A3, SELENBP1, NUP88, BTN3A1, UBE2L6, ABCF3, LRBA, SMARCD3, TRIM31, NASP, CUL4B, PEX6, TTC3, ANP32E,
CAND2, DHX9, COX7A1, ELF3, RCAN1, TALDO1, ZSCAN18, WWP2, TJP3, SMARCA1, BLTP1, SSPN, SF3B4, PIR, TCIRG1, STX4, PLP2, VPS45, FUS, ENPP4, DHX8, SOCS3, BTN2A1, TMEM231, CD22,
DLX5, TRMT5, AP1G1, KDM1A, SMPD1, CPT1A, ULBP1, GABRA6, PCYOX1, SCAMP3, SLN, CUL7, HEG1, AK1, AQP1, TNXB, PLAGL2, SIX2, ZBED5, APH1B, CDK20, MAP1A, GSDMB, PDGFRA, CTSL,
ICA1, FNBP4, TIMP4, GIMAP5, GRB7, IFT56, FIG4, NCBP2, SNF8, DSP, TBC1D5, CCND3, PZP, NAPG, CYP1B1, CCL2, HAMP, S100A3, ACAN, WNT5A, IGLL1, EDAR, TRIM21, DLX6, NUP93,
HSD17B3, ABCA5, RAP1GAP, SORBS2, COL4A4, APPBP2, PPIH, ATP6V1H, F8, PIM1, DDR2, UCP2, HLA-DMA, PRSS21, EFHD1, POU6F1, DDHD2, GBP1, ZNF415, EPHA1, SIRPG, PTPN6, ETFB, ZNF248, DAB2,
HPS5, SZT2, CKMT2, ANXA11, PRAME, ATP6AP1, STK38, UST, DAAM2, TCF4, WASF2, FGD1, ZNF528, GNPDA1, DCTN5, ZMYM3, TMEM9B, NIPAL3, CWC25, DPP3, TNC, WFDC1, MAGED2, SLC25A4
